Striatum Protein Module pM30 (Steelblue) PMID26900923
Homo sapiens, Enrichr library HDSigDB Human 2021

Study: PMID:26900923
Set type: gene signatures collected for Huntington's disease research
Resource: https://www.hdinhd.org/

Genes (746):
MPC2 RCAN3 HDGF ACSL5 AP2S1 TBC1D24 MAGI2 TEX264 PTPN1 LANCL2 SRRM2 MAPK9 CRKL VAMP4 SCN2B VEZT TCEAL5 ASTN1 SF3B3 PSIP1 ABCD3 PRRT2 COPG2 FADS6 EFR3B
RBM22 VPS51 SLC4A10 PET100 ACSL1 ARF4 BMPR1A PPP1R2 DYNC1H1 NIPSNAP3B MTCH2 STT3A CA10 HNRNPA2B1 MGST3 PTCD3 ERO1A MGST1 GOLGA1 PPP1R2B COPB1 PLXDC2 LRPAP1 TXNL4A OXA1L
CTNNBL1 DIP2B PITPNA TUBB6 SLC2A3 SLC4A1 CAMK1 LETM1 SLC4A3 RPL4 SNCB PLXNA1 UQCR10 CANX KIFAP3 ALDH3A2 EMC4 CHCHD4 PHYHIPL CD59 ST13 GGA3 PANK2 UBE2D1 SLC25A11
UBR4 SNRNP200 CAND1 RAB43 SAR1B HPCAL1 USP32 AGK NOMO1 ACTR2 PDE4DIP PSMD1 ADCY1 XPO6 SULT4A1 AP3D1 DYRK1A STXBP5L SLC24A4 CLVS1 EPS15L1 CLPTM1 BAIAP2 PPM1E ABHD10
PDE1A USF1 CPT1A PDXDC1 NCBP2 ECPAS RIC8B NUCB1 SYNGR1 PITHD1 LMO7 EIF3L CSPG4 MIMS1 SOD1 CPT1C SAR1A TRAPPC4 PSMD12 IP6K1 ARL6IP5 SLC7A8 RAPGEF4 OGDH BCL11A
CLIP1 OSCP1 MTMR9 PES1 NUDT2 RMND1 USP35 ATP6V1C1 STK24 EIF2S2 FAIM GRIA2 SLC7A2 GGPS1 CAMK1D RANBP2 KALRN CDS1 NRBP2 SLC1A4 SLC22A17 ATP1B3 TRAPPC10 NUP160 CCDC47
NECAB3 ACSL6 SNX14 MRPS25 TBC1D17 UBE4B NBEA AMPD3 GEMIN4 MICU3 SHROOM2 PREP TBCB RAB2B THOC2 VCAN CYFIP1 SCN3B SDHC SEMA4D XPO1 CTAGE9 FBXO7 RAB11FIP2 NCBP1
REEP1 PCDH1 SLC1A2 RBBP7 MYD88 SAMD8 SUMO2 RHOT1 FBXO6 PEX5 NUP205 SGSM1 HID1 SPCS1 YARS1 RASA1 HNRNPL WDR44 MACF1 OXSR1 VPS8 NUP35 TMX3 RAB12 EFTUD2
USP6 ATXN10 RPGR EIF3A GABRG2 ZRANB2 RTN4 JPH1 NUP155 SPCS3 HSPA4L MTA1 MTHFD1L TP53I11 ST13P4 LARS2 EXOC5 PSAP CISD2 GRM3 DPP10 PLS3 NUP210 PSME4 NCBP2L
FARP1 GPALPP1 PTPN9 NAA10 PCDH9 PTPRZ1 LRPPRC PGAP1 CASP3 JPT2 TMCO1 NUP43 ADCY2 CYB5B EXOC4 NDUFV3 C1QBP GNAI3 RAP1A YKT6 CTAGE8 WDR82 SEC63 PI4KA TKTL1
PCYOX1L CDH13 DNAJC13 KLC2 PPP6R3 PIK3C2B EIF4E2 MAP9 MRPS10 MTOR NCDN EIF4E TCEAL3 NIPSNAP3A ACP2 GOPC RTN1 DDB1 RALGAPB THOC5 MLYCD RARS1 USP7 CPE FNTA
RAB3GAP2 GABRB1 CAT PPP5C DEGS1 APAF1 GFM1 CHM CTAGE15 HNRNPUL2 SLC12A5 LMAN2 HNRNPA1L3 EPG5 PCMTD1 ANAPC5 URM1 SLC25A1 SDSL CDIPT MCOLN1 MOB2 PLSCR3 RAB39B ERMP1
TNPO2 USP9X MPC1 CALU ATPAF2 ARHGAP45 KPNB1 EXOC3 SCAMP5 STRADA AMIGO1 TPMT ANAPC4 IPO11 MEPCE PDXDC2P RPS6KA2 MAP4 MESD ARL1 PPP1R2P1 ACSL4 FMNL2 CD34 TNPO3
HCCS BNIP2 SLC7A14 PARVA SCN8A IPO9 FASN MAPT MYL12A MRPS2 TMX2 HNRNPA1 PRKCE PTPRJ SLC1A3 DCUN1D1 GET4 ETF1 UBXN4 HEATR5B MRPS17 CDH2 SYT1 HSPA4 CADPS
SCN2A IRF2BP2 TMEM87B ZCCHC17 MTCH1 GDAP1L1 AP1M1 KCTD6 NTNG1 PKIG RYR2 ITM2C MIF4GD OGFR MIA2 LUC7L MLC1 SP1 MYO1B GNG12 WDR7 NSMAF GSTM3 RTN3 SLC6A3
PAF1 ACSS2 ADGRG1 PRKAB2 ACBD6 ATP6AP1 WDR45 CYB5R3 PSMD13 ELAC2 NSMF NCALD RPS9 ABCB7 LRRTM2 SLK ARL8A ZYG11B CDS2 NARS1 FHIT NMT1 VPS26B SPCS2 ITSN1
MRPL38 CTAGE1 PDAP1 SLC16A1 CNOT1 CADM1 PAQR4 DAG1 GET3 GRAMD1B MEAK7 TMEM65 WDFY3 ATP5PF MARK2 DNAJA1 WNK1 OGFRL1 ESYT1 SLC25A10 FAF1 NDUFA9 PIGT PRPF8 CUL3
PAPSS1 GNG2 ILF2 CUL4A DMXL2 NOMO2 MMS19 VPS18 PPIP5K2 MYL12B BORCS5 TM9SF2 VPS25 ARPC5 CISD1 LTA4H NDRG4 ARFGEF2 CNNM1 NCK1 ANK2 VPS13C ARHGAP5 PTPRA SSBP1
NAA20 UBE3B CLDN10 SLC5A3 NAA35 SLC24A2 RSL1D1 ARF5 STAM PON2 GAR1 KCTD13 TBL1XR1 CUL4B EIF3E HECTD4 NCSTN GRIN1 RETREG2 PRMT1 WDR11 KLHDC4 AP1S2 ATG7 PDF
ACAD9 FN1 C1QL3 ARF1 PREX1 MTMR14 PDK2 TOX4 CUL5 SLC17A6 UBE2K CRK PSMD3 EIF3M UFSP2 PALM ZC3H7B MAP1A STAM2 MRS2 GFUS ALG2 SNAP91 TMED5 FKBP1B
TMLHE GTPBP4 NAE1 BRINP3 SCRG1 SYT7 LIPT1 YTHDC2 AMPH TSPAN6 ITFG1 VPS26A DYNC2H1 SDC3 DDRGK1 PI4KB PGM2L1 SGTB DDHD1 SNAP47 CTAGE6 CNTNAP1 FASTKD4 SIPA1L1 SBF1
GOSR2 CLASP2 SPNS1 CHORDC1 CCSER2 SMCR8 CD47 CDC27 IPO7 ABHD17B EIF2B1 LGALS1 TLE4 TSC1 PIK3R4 MROH1 CUL1 FBXO44 SUMO3 TIMM44 MAD2L1BP ATP6V1F CCDC93 EEA1 GNG3
ARL5A LRRC8A CBL SLC25A15 DRG1 GRM7 ROGDI RAB30 DDX27 HSDL1 CR1 NEMF PLXNB3 NUP93 TRIM23 SLC22A23 MLEC GBA2 XPOT BRAF EXOC6B GUCY1B1 HCN1 VPS13D CLDN11
PRKAG1 ST13P5 ARL8B GRIK3 ABCG2 FRY CHRM1 SLC25A52 SLC25A51 SENP7 UBE2F MB21D2 GPX7 MRPS6 WDR48 ACACA DNAJB14 RHEB GNG4 NPTX1 CHCHD6 HNRNPA1L2 OGDHL SOS1 DNAJB11
CUL2 GDPD1 DCUN1D4 XPO5 NOMO3 CYRIA SLC2A14 CCNK NUDC THOC1 RPN2 MTX1 TRAPPC9 RTN4RL1 PNPLA8 SCN1A TRAPPC12 NDUFB11 SNAP25 P2RY12 SLC6A17 ARMC8 TRAPPC5 SUPV3L1 SRGAP3
TCERG1 NEK4 SEC24C HEATR3 TRAPPC1 TFRC CD99L2 LGI1 SYNJ1 GFER CTAGE4 ACTN4 SASH1 CPLX3 DNAJC3 NCAM1 MARCKS ELMO2 HUWE1 LDB1 VPS35L EIF4G3 PARVB VPS39 AAGAB
XPNPEP1 PPFIA2 CSPG5 RASGRP1 TRPV2 STK39 SLC6A1 IPO5 IL18 RELN PICALM OGA SAFB USP39 VAC14 ARF6 PRMT5 RNF121 CEPT1 DPP6 ISYNA1 CADPS2 CPM AFDN NSG1
ELP1 USP9Y XPO4 RAB2A NT5DC3 SSR1 PIGS DPP8 TTC39C DDX18 SYP VSNL1 MTRF1L DHX9 PIR NAA11 MIGA1 DHCR7 ARPC2 EFL1 CPNE2 CDC42 UQCC1 CR1L PPIB
FOXJ3 SPPL2B ARHGEF18 IARS2 HPCAL4 PSMD8 TSG101 AAK1 VPS35 EPS15 GTF2H1 GRN KCNC2 HNRNPH1 COX7A2P2 ATL1 TMEM68 COPA ZC3H18 COX7A2 POMGNT2 ARFGEF1 NMT2 GNA11 MTPAP
TSR2 COMMD10 POLR2C MYH9 RBBP4 NF1 RAB40C SYNCRIP UBL3 TM9SF4 SLC38A2 PTP4A2 DHRS7B LIFR SMURF2 SMIM12 RPTOR ABR VPS13A GPM6A TOMM7
